# 3-hydroxy-DL-kynurenine-1300

Organism: Homo sapiens
Source: Harmonizome dataset CMAP Signatures of Differentially Expressed Genes for Small Molecules
Set type: small molecule perturbation
Association: gene-small molecule associations by differential expression of gene following small molecule perturbation
Measurement: gene expression by microarray

Increased expression (100):
- ABCB4 (ATP binding cassette subfamily B member 4)
- AKAP13 (A-kinase anchoring protein 13)
- ANKRD12 (ankyrin repeat domain 12)
- APP (amyloid beta precursor protein)
- ARFGAP1 (ARF GTPase activating protein 1)
- BAX (BCL2 associated X, apoptosis regulator)
- BCKDHB (branched chain keto acid dehydrogenase E1 subunit beta)
- BLVRA (biliverdin reductase A)
- BMP1 (bone morphogenetic protein 1)
- BMP2K (BMP2 inducible kinase)
- BTBD18 (BTB domain containing 18)
- CARD14 (caspase recruitment domain family member 14)
- CASP10 (caspase 10)
- CCND1 (cyclin D1)
- CDK10 (cyclin dependent kinase 10)
- CDS1 (CDP-diacylglycerol synthase 1)
- CELSR1 (cadherin EGF LAG seven-pass G-type receptor 1)
- CHN2 (chimerin 2)
- COMT (catechol-O-methyltransferase)
- COX4I1 (cytochrome c oxidase subunit 4I1)
- CSF2RA (colony stimulating factor 2 receptor subunit alpha)
- CYB561 (cytochrome b561)
- CYP3A4 (cytochrome P450 family 3 subfamily A member 4)
- DDX6 (DEAD-box helicase 6)
- DENND2B (DENN domain containing 2B)
- DHRS12 (dehydrogenase/reductase 12)
- DIAPH1 (diaphanous related formin 1)
- EIF2AK1 (eukaryotic translation initiation factor 2 alpha kinase 1)
- EML3 (EMAP like 3)
- ESRRA (estrogen related receptor alpha)
- EXPH5 (exophilin 5)
- FLRT2 (fibronectin leucine rich transmembrane protein 2)
- FST (follistatin)
- FZD7 (frizzled class receptor 7)
- GDPD3 (glycerophosphodiester phosphodiesterase domain containing 3)
- GUSBP3 (GUSB pseudogene 3)
- H2AC14 (H2A clustered histone 14)
- HCN4 (hyperpolarization activated cyclic nucleotide gated potassium channel 4)
- HERC4 (HECT and RLD domain containing E3 ubiquitin protein ligase 4)
- HOXA1 (homeobox A1)
- IFI30 (IFI30 lysosomal thiol reductase)
- INF2 (inverted formin 2)
- IQSEC1 (IQ motif and Sec7 domain ArfGEF 1)
- ITM2B (integral membrane protein 2B)
- KANK1 (KN motif and ankyrin repeat domains 1)
- KAT6A (lysine acetyltransferase 6A)
- LPCAT4 (lysophosphatidylcholine acyltransferase 4)
- LRCH1 (leucine rich repeats and calponin homology domain containing 1)
- LSM4 (LSM4 homolog, U6 small nuclear RNA and mRNA degradation associated)
- MDM2 (MDM2 proto-oncogene)
- MED16 (mediator complex subunit 16)
- MRPL4 (mitochondrial ribosomal protein L4)
- MTCL2 (microtubule crosslinking factor 2)
- MTRF1L (mitochondrial translation release factor 1 like)
- NFYA (nuclear transcription factor Y subunit alpha)
- OR7E156P (olfactory receptor family 7 subfamily E member 156 pseudogene)
- PDSS2 (decaprenyl diphosphate synthase subunit 2)
- PDZD7 (PDZ domain containing 7)
- PNPLA4 (patatin like domain 4, phospholipase and triacylglycerol lipase)
- PPARD (peroxisome proliferator activated receptor delta)
- PPFIBP1 (PPFIB scaffold protein 1)
- PPFIBP2 (PPFIB scaffold protein 2)
- PPP1R3C (protein phosphatase 1 regulatory subunit 3C)
- PTCH1 (patched 1)
- RAP1GAP (RAP1 GTPase activating protein)
- RNF216 (ring finger protein 216)
- RPS2 (ribosomal protein S2)
- SALL2 (spalt like transcription factor 2)
- SFI1 (SFI1 centrin binding protein)
- SLC12A2 (solute carrier family 12 member 2)
- SLC8B1 (solute carrier family 8 member B1)
- SLITRK5 (SLIT and NTRK like family member 5)
- SMYD2 (SET and MYND domain containing 2)
- SPATA2L (spermatogenesis associated 2 like)
- SPN (sialophorin)
- SRD5A3 (steroid 5 alpha-reductase 3)
- STAG3L4 (STAG3 cohesin complex component like 4 (pseudogene))
- STOML1 (stomatin like 1)
- SULT1A2 (sulfotransferase family 1A member 2)
- SUPT5H (SPT5 homolog, DSIF elongation factor subunit)
- TBC1D4 (TBC1 domain family member 4)
- TCP11L1 (t-complex 11 like 1)
- TEX261 (testis expressed 261)
- TIMP2 (TIMP metallopeptidase inhibitor 2)
- TLE4 (TLE family member 4, transcriptional corepressor)
- TMEM134 (transmembrane protein 134)
- TNFAIP2 (TNF alpha induced protein 2)
- TNFRSF12A (TNF receptor superfamily member 12A)
- TPD52 (tumor protein D52)
- TRAF3 (TNF receptor associated factor 3)
- TRIM33 (tripartite motif containing 33)
- TSPAN2 (tetraspanin 2)
- TWIST1 (twist family bHLH transcription factor 1)
- UAP1L1 (UDP-N-acetylglucosamine pyrophosphorylase 1 like 1)
- UBR4 (ubiquitin protein ligase E3 component n-recognin 4)
- USP34 (ubiquitin specific peptidase 34)
- VPS13D (vacuolar protein sorting 13 homolog D)
- ZFYVE9 (zinc finger FYVE-type containing 9)
- ZMYM2 (zinc finger MYM-type containing 2)
- ZNF444 (zinc finger protein 444)

Decreased expression (98):
KLHL26, ZW10, R3HCC1L, CNN2, BPGM, EEF1A2, FKBPL, FAAP100, SENP2, EVI2B, CTNNBIP1, NPFFR1, LILRB4, SNX16, SLC29A3, AP4M1, C8orf44, GFOD1, JUP, C22orf46P, GOLGA8B, B3GNT2, TET3, ZNF280D, DHRS7B,
ZNF230, PMCH, CWC25, ADAP2, ACYP2, AXIN1, WT1-AS, VASH1, ZNF37BP, FEM1C, PARPBP, MIR22HG, LRRK1, PARG, CSTPP1, SLC44A1, ADTRP, ATP6V0E2, N4BP2L2-IT2, PDK1, MST1, PDLIM2, C6orf47, QTRT1, IFT46,
ZNF574, PBLD, KCTD7, SLC39A1, RNF25, IFITM3, SLC2A9, TMOD3, JMJD4, STEAP3, TOLLIP, COG7, ERI3, CHRNA10, ZHX2, ANKHD1, ERMP1, ATAD3A, MDM4, MRNIP, TUBA3C, TNNT1, KDM5C, CENPT, C5,
DEAF1, MBTD1, RNF141, AIRIM, ECI2, PAQR6, IFIT2, UBQLN4, MBD5, GDAP2, C1orf56, CEP170B, ABITRAM, UNC93B1, FHL3, ZC2HC1A, HIVEP3, ASGR2, FCHO1, EXOC5, PTTG1, PRR14L, KAT2A
